CPC014 MCF7 6H-BRD-K76698671-10.0
Homo sapiens, Enrichr library LINCS L1000 Chem Pert

Set type: genes differentially expressed after treatment with a drug or compound
Resource: https://clue.io/

Up-regulated or higher (22):
- ARL3 (ARF like GTPase 3)
- ATP2C1 (ATPase secretory pathway Ca2+ transporting 1)
- NUS1P3 (NUS1 pseudogene 3)
- ASRGL1 (asparaginase and isoaspartyl peptidase 1)
- ATP6V0E1 (ATPase H+ transporting V0 subunit e1)
- TP53BP1 (tumor protein p53 binding protein 1)
- KNG1 (kininogen 1)
- ZNF451 (zinc finger protein 451)
- RECK (reversion inducing cysteine rich protein with kazal motifs)
- TRIM13 (tripartite motif containing 13)
- ADH5 (alcohol dehydrogenase 5 (class III), chi polypeptide)
- GJD2 (gap junction protein delta 2)
- HK1 (hexokinase 1)
- ADD3 (adducin 3)
- PROS1 (protein S)
- PTPRC (protein tyrosine phosphatase receptor type C)
- DBP (D-box binding PAR bZIP transcription factor)
- USP14 (ubiquitin specific peptidase 14)
- CD63 (CD63 molecule)
- RAC2 (Rac family small GTPase 2)
- FDFT1 (farnesyl-diphosphate farnesyltransferase 1)
- TMEM144 (transmembrane protein 144)

Down-regulated or lower (3):
ARID3B ASGR1 ANO10
